Set: PRKAR1A
Species: Homo sapiens
Database: Enrichr library LINCS L1000 CRISPR KO Consensus Sigs
Set type: genes differentially expressed after knockdown, knockout, mutation or overexpression of the named gene
Resource: https://maayanlab.cloud/sigcom-lincs/#/Download

Up-regulated or higher (244):
SMAD1, CD55, GATA3, CYP1B1, SLC44A4, MSRB2, RELB, LITAF, L1CAM, P4HA2, TUBB2A, CXCL3, FOXG1, BET1, YPEL5, SLCO4C1, TP53I3, ADAMTS5, SLC19A2, MXI1, NPC1, TRIM29, NEBL, CLCA4, TIMM9,
SOX10, NTRK2, CNPY3, OXTR, MFAP3L, SIK1, WIPI1, ZNF451, CHL1, CTH, LTBR, NEU1, DST, FOXA1, CXCL8, KRT7, PMEL, PCNA, NNMT, COL16A1, COL4A6, DNAJC12, ATF4, SCN3A, PIK3CD,
BHLHE40, FADS3, AMMECR1, CCNB1IP1, SNAI2, CRYAB, OLFML2B, PLP1, SLC45A2, GCNT3, SLC17A2, CD59, EGR1, KRT17, CXCL6, MMP10, EFNA1, RUNX3, IRX5, CAPN1, MYO5A, YIF1A, GPRC5A, GDI2, SLC7A11,
GPR137B, SSX1, KRT6A, MUC5B, COMMD3, RBKS, COL7A1, POPDC3, HSPB1, COL4A5, SH3BP4, RGS10, PHACTR1, CRABP2, SIRPA, SOD2, NOX4, RAI14, EDNRB, BPGM, GOLT1B, XPO7, ITGAV, CXCL5, CLNS1A,
PXDC1, MBNL2, KRT5, BPHL, COL11A1, TRAK2, TGFBI, TRIB2, CEACAM5, FCGBP, S100P, RAB38, TCIM, THEMIS2, GRAMD2B, FGGY, PDK4, ISG20, CEMIP, CADM1, TFF1, TFF3, DNAJB9, SERPINB6, CREB3L1,
ARF4, ASS1, OPTN, KLF6, GREB1, NOTCH1, DNAJB2, PMP2, AMDHD2, GABRP, POLD4, SLC16A4, TSPAN1, REL, OGFRL1, GRIA2, CRABP1, SLC1A1, CTSF, INHBA, FOSL2, CHAC1, EPB41L3, LXN, IFT20,
DSP, SULT1C2, PCSK1, TMED3, TBX3, DCLK1, ADAM12, CXCL1, CENPE, GAS2, INPP4B, KRT81, DCT, GSTA4, CEACAM1, RCAN1, DSTYK, ROPN1B, BCL2A1, CYP1A1, TXNDC9, TRPS1, KRT15, SIX2, DDX10,
BUD31, MLANA, MAL, DRAM1, PPP1R15A, CRK, CLTB, RND3, DUSP2, KCNN2, TENT5A, KRT14, NQO2, ANXA3, CXCL2, BAMBI, FGF13, ACOT9, PON3, ELF5, BAG2, COG7, DNAJB1, HEY1, TNC,
CDR2, ZKSCAN1, SPOCK1, CCNB2, NMRK1, IRS2, MYO1B, AVPI1, HTR2B, IL18, BASP1, SAT1, NCALD, SATB2, ASCL1, REXO2, CDH1, MICAL2, LMCD1, MPHOSPH8, PLAU, RARRES1, DNAJC6, ATF3, TYRP1,
QDPR, SH3TC1, KDELR3, SEMA5A, INSM1, CA12, MLPH, EGR3, CAST, AZGP1, TNFAIP1, VAMP8, TM4SF20, PDE4DIP, SERPINB5, NEDD9, CAMK2N1, MUC1, AOPEP

Down-regulated or lower (248):
KCTD12, CFD, ISYNA1, SLC38A1, EMP3, LEF1, DNMT1, RGS5, ENG, SLC20A1, RHOB, HOPX, SPRY4, G0S2, SLC3A1, VPS28, SLC35G2, FGL2, SLIT2, SPIN1, LMO2, RARRES2, GUCY1A1, DCXR, RNASE1,
RGS4, SPINK2, CLU, REEP1, TRAM1, ERG, ZNF395, EDN1, DYNLRB1, TSPAN7, WDR45B, GATA2, COLEC12, ENPP2, KLHL23, MSRA, MGLL, SRRM1, APOBEC3G, RAB21, MSLN, SEC14L1, PLPBP, TFDP1, RAB8A,
EGLN3, FANCL, ACAT2, LGR5, SLC29A1, GPC3, DBI, WT1, PFAS, FAIM, PEG3, BEX1, HNRNPD, LAMA4, ADGRL2, SEH1L, RNF130, SKP2, AKAP1, HNRNPA3, WWTR1, DNAJA3, PVALB, ALDH1A2, AKR7A2,
PKP2, PLAAT3, CAV1, SPRY1, FAM3C, ZFPM2, GJA1, KANK2, TGOLN2, SELENOP, VCL, CD93, TBX2, MYH11, RUVBL1, DNMT3B, SPRY2, MECOM, NANOG, KLHL9, GATA6, ACD, FASN, KLK10, MYH10,
CDKN2C, NPY, ANXA5, ALDH3A2, JAM3, COL6A2, HMGN3, PAX6, TIMP3, SV2A, AGPAT5, BGN, HEATR1, FGFR1, TCF4, MSH6, FEZ2, PDGFA, GLDC, HLA-DQB1, SCGB2A1, PCDH17, CCNB1, TMSB15A, MACF1,
PCCA, TMED5, ANO1, ADAM10, UGDH, KLF2, NPTX2, RPIA, APOL1, TSPAN5, ITM2A, CILP, ID2, FLT1, ZNF232, HDHD5, RAMP3, NUDT11, ALDH2, HLA-G, SLC27A3, PJA2, GPX3, ID4, PTCH1,
PTGIS, FXYD6, PPT1, CBX1, HLA-DPA1, GNAZ, ICAM2, CXCR4, MEIS1, COL6A1, ROCK1, GEMIN4, HMGA2, RNF38, CCL19, DPYSL3, CANT1, TMEM109, ZMIZ1, PRKCQ, DNAAF5, TERF1, CDCA4, NIPSNAP2, DDR2,
HLA-DPB1, LPAR2, ZFP36L1, PLBD1, TK1, ING3, MBNL1, PDIA3, CP, COL3A1, CCP110, TIMP1, GUSB, PROM1, CPE, PPP2R5E, DUSP6, C2CD5, ADGRG2, CLEC11A, PDIA4, ISL1, PHACTR2, TMEM47, FBXO21,
TPSAB1, HLA-DRA, NR2F1, PALMD, ZNF423, C7, FZD4, PGRMC1, TPSB2, TMEM70, SPARCL1, KLK8, GGH, GINS1, BLNK, CA9, LGALS3BP, KIF18B, ITGA6, TFAM, RGL1, HOXB2, TIMELESS, CYFIP2, CISH,
MEIS2, CHMP6, SRSF1, LDB2, NID1, ADA2, SORL1, MGP, DCHS1, DPYSL2, LYZ, CHST15, OSBPL11, MFAP4, USP11, FANCG, VWF, CENPX, RBP1, TMT1A, TIAM1, AKAP7, COL6A3
